Organism: Homo sapiens
Source: Harmonizome dataset Carcinogenome Chemical Perturbation Carcinogenicity Signatures
Set type: small molecule perturbation
Association: gene-small molecule perturbation associations by differential expression of gene following small molecule perturbation
Measurement: gene expression by L1000 assay

Increased expression (27):
NOL3, MLLT11, KIF5C, DYRK3, INPP4B, LCN2, MOK, CSK, NOTCH1, MAMLD1, VGLL4, GATA2, COPS7A, ETS1, GPATCH8, GNAI1, UBQLN2, ARID4B, SEC61A1, DRAP1, NR2F1, PLSCR3, SORBS3, UBE2NL, GTF2E1,
EGF, GPN1

Decreased expression (25):
SLC7A5, YTHDF1, ST6GALNAC2, IARS2, ARID5B, OXA1L, MAP4K4, ZMIZ1, CDC20, HMGCS1, TCTN1, SLC25A13, TM9SF3, ZNF586, LSM5, SLC35F2, DNAJB6, PPOX, MRPS2, TARBP1, PRMT7, L1TD1, RPS5, PLA2G15, RHBDL1

Gene set: CRCGN010_HEPG2_24H:N10
vinyl toluene 4.95 um perturbation at 24 h in HEPG2 (Carcinogenome)
